# Tamoxifen-32 mg/kg in Corn Oil-Rat-Liver-1d

Organism: Rattus norvegicus
Source: Enrichr library DrugMatrix
Set type: genes differentially expressed in rat or human cells and tissues after a compound
Resource: https://ntp.niehs.nih.gov/drugmatrix/

Up-regulated or higher (283):
Swi5, Arap1, Slc34a2, Plcg1, Laptm4b, Hspe1, Insig2, Sult2a1, Tmem256, Cd63, Apoa1, Lmbrd1, Col18a1, Rpl6, Dcxr, Ugdh, RGD1565157, Fasn, Nupr1, Akap17a, Mst1, Mvd, Nop53, Ppp1r3c, Nudt4,
Net1, C1qc, Orm1, Stt3b, Npc2, Tars1, Erlin1, P4hb, Itpa, Papss2, Fn3k, Psmc2, Ankrd13c, Rps3a, Nlgn2, Fabp2, Akr1c14, Pdcd6ip, Prodh2, Tyrobp, Tmem14c, Mif, Aacs, Slc22a1, Nme3,
Pitpnb, Ran, Insyn1, Hmga2, Cyp4f6, Psmb10, Mrpl9, Comt, Spcs3, C3, Gbe1, Hmgcr, Tcp1, Slco2b1, Apoa2, Atp5po, Eci3, Rps19, Nfib, Idi1, Use1, Plaat3, Cops4, Tbca, Psmb7,
Ibsp, P2ry2, Fam98a, Popdc2, Ldhal1, Agpat2, Eef1b2, Cars1, Bri3, Tbce, Tfam, Cavin3, Pts, Acads, Selenow, Pmpca, Cacna1b, Fetub, Ces1c, Plbd2, Hectd1, Pdcd2, Plpp3, Rpl32, Apoa5,
Diaph1, Acsm2, Psmb4, Sptbn1, Gstt3, Jtb, Sc5d, Tmed9, Hspa8, Dgat2, Macroh2a1, Cyp2c6, CES5, Msrb1, Glyatl2, Agt, Sar1b, Ugp2, RGD1564906, Psme4, Nploc4, Avpr1a, Serpina10, Ephx1, Cyp7a1,
Cyp8b1, Haao, Egfr, Pgk1, Pfdn1, Rab5if, Pon1, Psmb3, Bmp1, Lcat, Prmt2ip, Gjb1, Mrpl28, Acaa2, Fmc1, Smpd1, Tmem150a, Ncln, Pop5, Atp6v0b, F10, Nap1l4, Ppcs, Yrdc, Uso1,
Rbbp7, Septin9, Etfb, Furin, Cideb, Son, Mrps35, Rpsa, Nfe2l2, Srrm2, Cbs, Ces1e, Rps17, Ang, Fabp1, Pfdn5, Mgmt, Psma4, Mtarc2, UGT1A6, Psmd12, Kank1, Stmp1, Acss2, RGD1563521,
Pxmp4, Sparc, Bag3, RGD1309362, Psmd6, Nsun2, Fahd2a, Pmvk, Rnaset2, Psma5, Acadl, Cfi, Slc25a10, Notch2, Tgoln2, RGD1561181, Nqo1, Larp4b, Rpl10a, Mpp1, Abcb11, Cdc50b, Gabarap, Tsku, Lsr,
Psma6, Cyp51, Babam2, Psmd2, Hspb8, Ndufa3, Ltap1, Eif2s2, LOC100125365, Uqcrh, Vegfa, Kctd6, Slc22a18, Nop9, Dusp3, Creg1, Adtrp, Msl2, Usp5, Txn1, C4bpb, Gclm, Cyp1a2, Snrnp25, Nsdhl,
Rps8, Marchf6, Eef2, Ndufb8, Psat1, Arl6ip5, Eif5, Vdac3, Gsta2, Baat, Lman1, Grpel1, Fdft1, Alad, Rab11a, Eif3h, Ubl3, Tmem176a, Clta, Yars1, Rack1, Prlr, Apoc1, Usp3, Ndufaf8,
St3gal6, Rps6, Cyp2c22, Itih4, Hp, Adgrl2, Rcbtb2, Khk, Hsd17b10, G0s2, Msmo1, Gars1, Cul3, Ebp, Xylb, Timm10, Tubb4b, Cyp3a23-3a1, Cxxc5, Id2, Aif1, Dnajc15, Reep6, Nfe2, S100a16,
Sod1, Os9, Ctsh, Lactb2, Mogs, Ncoa1, Prph, Eif2s1

Down-regulated or lower (317):
A2m, Aadac, Aadat, Abca8a, Abi1, Acaa1b, Acad8, Acadm, Acadvl, Acat1, Acox1, Acsl1, Acsl4, Acta2, Adh1c, Adi1, Adora3, Adss2, Agxt2, Ahcy, Aifm1, Akap1, Akap4, Akr1d1, Akt1,
Alb, Aldh3a2, Aldh6a1, Amacr, Apcs, Apobec1, Apoe, Arf5, Asic3, Tat, Atp5f1a, Atp5f1d, Atp5mc1, Atp5mc2, Atp5mc3, Azgp1, Banf1, Bckdhb, Bet1, Bkgd, Bola3, Bsg, C1qb, C1qbp, C4bpa,
Ca3, Ca5a, Cbr4, Cd302, Cd36, Cd74, Cdc50a, Cdo1, Cela1, Chst10, Cisd1, Cmbl, Cmpk1, Copb2, Cops9, Cox5a, Cox7b, Cp, Cpb2, Cpn1, Cpt1a, Crot, Cth, Ctsc, Ctsl,
Cxcl12, Cyb5a, Cycs, Cyp2a2, Cyp2c11, Cyp2e1, Cyp2f4, Cyp3a18, Ddc, Ddhd1, Depp1, Dhrs1, Dhtkd1, Dio1, Dmgdh, Dnpep, Dpyd, Dpys, Dstn, Dus1l, Echs1, Ehhadh, Emc3, Erp29, Ethe1,
Fabp7, Fads1, Fads2, Fbxo9, Fez2, Fgb, Fkbp1a, Foxa2, Fth1, G6pc1, Galnt11, Gamt, Gc, Gdi2, Ghdc, Gk, Gldc, Gls2, Gnmt, Golga7, Grhpr, Gstm1, Gsta3, Guk1, H1f0, Hacl1,
Hadh, Hadhb, Hao2, Havcr1, Hibadh, Higd2a, Hikeshi, Hnrnpk, Hnrnpm, Hpn, Hrg, Hsd17b12, Hsd17b6, HSD3B, Hspa5, Hspb3, Iah1, Icam1, Igfbp3, Isca2, Itih3, Ivd, Katnbl1, Kcna2, Kdelr2,
Kdm5b, Pnp, Klkb1, Kti12, Kynu, Lamp1, Lamp2, Lamtor1, Lamtor2, Ldha, LOC120101643, LOC120102456, LOC685548, Lrp1, Macrod1, Mag, Map2k5, Mat1a, Mbl1, Mcee, Mdh2, Me1, Mgst1, Minpp1, Mpc1,
Mrps16, Mrps33, Mrps5, Mtarc1, Mtch2, Mtpn, Ndfip1, Ndufa10l1, Ndufb11, Ndufs2, Ndufs7, Nedd4, Nipsnap1, Nme2, Nnt, Npm1, Nptxr, Nr1h3, Nrep, Nudt21, Otc, Pabir1, Pacc1, Pah, Park7,
Pccb, Pck1, Pcmtd2, Pcsk7, Pdia3, Pdia4, Pdk4, Pecr, Peli1, Pemt, Perp, Pgap6, Pgrmc2, Phb2, Pklr, Plbd1, Plg, Pnrc1, Pnrc2, Polg2, Ppif, Ppp1cc, Ppp4r3a, Prdx4, Prelid1,
Proc, Psma1, Psme1, Psmg1, Rab29, Rarres2, Rbis, Rbp1, Rdh7, Retsat, RGD1565889, Rida, Rnase4, Rnf5, Rpl10, Rpl12, Rpl21, Rpl23, Rpl39, Rps10, Rps11, Rps20, Rrp7a, RT1-Da, Scp2,
Sdf2l1, Sdhb, Sdhd, Sec11c, Sec22b, Selenop, Serp1, Serpina3c, Serpina3m, Serpina3n, Serpind1, Serpini2, Sert1, Shmt2, Slc10a1, Slc19a2, Slc25a3, Slc27a2, Slc38a3, Slc6a13, Slpi, Smad5, Smim14, Snw1, Snx3,
Sod2, Spp2, Srd5a1, Ssr3, Stap2, Suclg1, Sult1a1, SULT1C1, Sult1e1, Sypl1, Taldo1, Timm23, Tln2, Tm4sf4, Tmbim6, Tmed10, Tmed2, Tmem205, Tmem223, Tmt1a, Tnfrsf9, Tnfsf12, Tprg1l, Tpt1, Tram1,
Tst, Txnip, Ube2b, Ugt2b15, Unc5a, Upb1, Uqcrc2, Urah, Vamp4, Vkorc1, Vnn1, Vps51, Vtn, Wdr83os, Wfdc2, Zfp36l1
